ERG KD HUMAN GSE14801 CREEDSID GENE 2614 DOWN
Homo sapiens, ChEA3 benchmark signatures

Content: genes that go down after a single transcription factor is knocked out, knocked down or overexpressed (GEO study)

Genes (259):
MYH9, MEA1, SLC40A1, PALLD, CAP1, RAB8B, RTN4, MYOF, NRCAM, BST2, APLP2, CTSL, HLA-C, FERMT2, HLA-B, ODC1, SNX7, CNN2, BASP1, CDIPT, GNG12, ITGA5, CCNG1, ZDHHC16, VCL,
GPRC5A, PSME2, KCNAB1, MRPL36, CD99, RPL13A, NAA50, PEA15, FZD6, TIMP2, UBE2D3, RPL32, SPHK1, MGAT4B, RPSA, NCOA4, EXT2, TUBB4B, TUBB6, VCAM1, WIPI1, ANXA5, CDK7, ID1, TXNDC5,
SPPL2A, GNG10, CXCL6, MIR22HG, FLNA, NME1, MYADM, NUDT21, ACTN1, NQO1, EDIL3, LYPD1, FBN1, ARPC1B, MTCH1, SURF4, HMOX1, TGFB1I1, SRPX, YIPF5, RAB13, PFN1, GABARAP, HCLS1, RRAS,
TMCO1, RPS17, IGFBP7, IL6, RPS18, ARPC1A, MGP, SOD2, TMBIM6, YWHAB, SELE, AXL, RPL12, MSN, P4HB, SERPINH1, RPL22L1, MT-CO1, ACTG1, LSM1, RTL8C, SPARC, GAPDH, S100A6, TNFAIP6,
COL5A2, DNAJB11, TPM1, PLS3, RPL19, PABPC3, PLP2, ATF4, DKK1, RBMS1, IFITM2, DBI, SULT1B1, LGALS1, VIM, NFKBIZ, TPM4, BOLA3, AIDA, ITGAV, LASP1, MT-ND3, PPP1CC, NFKBIA, CTHRC1,
PAPSS2, PKM, MGST1, IRF2BPL, SGK1, RGS5, SLC25A46, LIMA1, CXCL1, JTB, LRRC8A, DDX21, HSPA13, DIRAS3, RPL34, FN1, IFI27, SRGN, M6PR, CEBPB, DYNLT3, ATP1B3, FKBP5, FSTL1, SLC35B1,
ZDHHC2, ADI1, FTH1, ECI2, CAPN2, CCND1, RPN2, FAM8A1, RPS3A, COTL1, GARS1, MEIS3P1, CFL1, TMEM9B, CD59, NOP58, RPL37A, TIMP1, UAP1, TPM2, PFN2, CXCL8, USP16, RPL21, TRBC1,
EMP3, SLIT2, PTGS1, MVP, ADD3, AP2S1, TNFRSF12A, NDRG4, GLIPR1, MAPK6, ALDOA, H2AJ, RGS4, CSRP1, CXCL2, DNAJB6, TGFBR2, CCL20, WSB2, COL8A1, MALL, MT1HL1, ENO1, GBE1, MGARP,
FTH1P5, TMEM14B, CD9, HTRA1, FTL, RPLP0, CLIC4, APP, RPL41, TXNDC15, TAGLN, IL6ST, CYSTM1, ARPC5, MYL9, PLOD2, PRDX6, RRAS2, MFSD1, MAP1LC3B, CENPW, ALCAM, MLF2, ANXA2, CRIM1,
RHOA, DSTN, ANLN, TPI1, TMSB10, LIPG, MEST, AP2M1, RPL9, MOB4, YBX3, CALU, TNFSF4, IFITM3, TFPI2, CXCL3, NMD3, PGAM1, LDHA, PTP4A2, EEF1A1, SULT1E1, PTGER4, PTX3, ZYX,
NARS1, RPL23A, ADAM9, STOM, GULP1, RRAGA, ACTR3, TNFRSF1A, ARPC2
